Gene set: fludrocortisone-2368
Species: Homo sapiens
Database: Enrichr library Old CMAP
Set type: genes differentially expressed after treatment with a drug or compound
Resource: http://www.broadinstitute.org/cmap/

Up-regulated or higher (100):
EYA3, INPP5K, MVK, IL6ST, DNAJB12, MINDY1, RASGRP2, FLT3, RBP4, ARL4C, KIF13B, RBM42, CD163, KRT81, LOC171220, FBP1, DUSP1, KLF9, SAMSN1, PTCH1, PIAS3, SH2D4A, RET, PLA2G6, BMP7,
ACVR1B, HCFC1R1, KCNG1, MYL4, CPD, LMF2, SDC2, PLSCR3, ZNF862, AIF1, RIGI, SMARCA2, MDM2, TMT1A, ELOVL6, CTNNBL1, DDIT4, BCAP29, ZNF609, LRRC49, RIPK2, LILRP2, RANGAP1, SLC9A8, CD82,
TEX261, ALDH7A1, TNFAIP6, ZNF675, KHDRBS1, SPP1, ZW10, AREG, LOC257152, STC2, NF2, TRAPPC14, NRP1, CDK20, SOX10, FAM3A, PLK3, LOC100289563, MAFB, IL27RA, UBA6, NFKBIA, IL1R2, TOP3A, CD47,
IL1R1, CRTC1, ARHGEF11, KIAA0753, ACSL1, FN1, PSTPIP2, FKBP5, MAOA, KDM4B, LOC100129250, TSC22D3, FAM50B, BNC2, CD70, PER1, ZNF236, CLCN4, LIMD2, PRICKLE3, PHOX2A, ADORA3, ZNF43, AGTPBP1, KRT20

Down-regulated or lower (100):
ABHD4, ACTR8, ANXA2P2, AP1G2, ATP8B2, BIK, BRAF, BSCL2, BTF3P12, C11orf21, C11orf68, C1orf159, C3, C5AR1, CCDC85C, CCDC88C, CCL2, CD101, CEP70, CHAC1, CHRNA10, CHST2, CILK1, CLN6, CROT,
CX3CR1, DSCAM, EDEM2, ERMAP, ERO1B, F3, F8, FBXW4P1, FJX1, FUZ, GMPPA, GNG11, GNG4, GSTCD, H2AC13, H3C2, HDAC7, HERC5, HINFP, IGSF6, IL2RG, KLHDC4, LILRB4, LRP5, MACF1,
MACO1, MAPK3, MBNL3, METTL16, MKRN3, MNS1, MPZ, MTMR12, NAG18, NCS1, NMRK1, NOL12, NPFFR1, NT5M, OXTR, P2RY6, PITPNM1, PKIG, PLA2G1B, PODNL1, PPDPF, RAB3A, RETN, RFXAP, RHOC,
RIN2, RNF2, SIDT1, SLC38A12, SMR3A, SNHG3, SPAG1, SPATA7, SPIDR, SYNJ2BP, TCTN2, TIMM50, TMEM209, TMEM212, TSPAN32, ULK1, UNC119, UPK3A, USP20, USP5, VASP, ZKSCAN3, ZNF426, ZNF669, ZNF85
